Organism: Homo sapiens
Source: Harmonizome dataset LINCS L1000 CMAP Signatures of Differentially Expressed Genes for Small Molecules
Set type: small molecule perturbation
Association: gene-small molecule associations by differential expression of gene following small molecule perturbation
Measurement: gene expression by L1000 assay

Increased expression (38):
ABLIM1 BTG2 CCNG2 CD24 CSTA CXCL10 DDX3Y DHCR24 EFNA1 ENPP2 FBN1 GSTA1 HLA-DQA1 HMGCR HSPA6 IDI1 IFNAR1 INSIG1 KDM5D KRT6B LDLR LOC100505650 MAGEA3 MAGEA6 MAP7
MBNL2 ME1 MSMO1 PDZK1IP1 PTGER4 SC5D SCD SHB SLC2A5 SLC5A3 TCF7L2 TNFSF10 TNFSF4

Decreased expression (22):
SPINK1, WTAP, STEAP1, TSPAN13, CXCL8, RARRES1, GPM6B, FBLN1, EIF5, ID1, PCDH9, XIST, ST3GAL5, G0S2, MT1M, 1060P11.3, DKK1, CCNA1, PMEPA1, PLAT, CXCL2, FABP5

Gene list: BRD-K70792160_Akt inhibitor X_HCC515_6.0_h_24.0_um
